Gene set: SCUBE1
Species: Homo sapiens
Database: Harmonizome dataset LINCS L1000 CMAP CRISPR Knockout Consensus Signatures
Description: signal peptide, CUB domain, EGF-like 1. This gene encodes a cell surface glycoprotein that is a member of the SCUBE (signal peptide, CUB domain, EGF (epidermal growth factor)-like protein) family. Family members have an amino-terminal signal peptide, nine copies of EGF-like repeats and a CUB domain at the carboxyl terminus. This protein is expressed in platelets and endothelial cells and may play an important role in vascular biology. [provided by RefSeq, Oct 2011] (NCBI Entrez Gene Database, 80274)
Link: https://ncbi.nlm.nih.gov/gene/80274
Set type: gene perturbation
Association: gene-gene associations by differential expression of gene A following perturbation of gene B
Measurement: gene expression by L1000 assay

Increased expression (250):
PUF60, MAP7, PROM1, SLC1A1, CRYAB, TFF1, IMPA2, PDZK1, NNMT, CTSZ, CEBPA, GPX3, CLDN10, MGLL, PLAAT3, ANPEP, TSPAN13, MBD1, PFKFB3, SLC4A4, TMEM47, GLOD4, SEPTIN11, SLPI, BHLHE41,
TPD52L1, CXCL6, GAS1, KRT18, RBM47, PFKP, CXCL5, PAPSS2, CRIP1, TNFAIP6, FHL1, CPT1A, EIF1AY, MALL, CYBA, H2AX, ACAA1, ID4, CDC20, ZSCAN18, CRIP2, NPY1R, GAB2, HBB, ZEB2,
TUBB4B, AFF1, QDPR, TFPI, BBOX1, ADGRG6, SPINT2, SPP1, S100A8, TST, DHCR24, FMO2, RPS4Y1, MAP3K5, MRPS2, ARHGEF12, CFD, SPRR3, SYNE2, QKI, TNIP1, MYB, ACADVL, RPS6KA2, NPTX2,
PTBP1, KCNJ16, TRIP6, MT1M, PDK4, LACTB2, SCGB2A2, RBPMS, NID2, S100A7, GUCY1A1, NOTCH2, TTC39A, ASPH, LZTFL1, CDH6, PDZK1IP1, ADIRF, SACS, CCNF, AKAP7, RAPGEF2, NPR3, NDUFV1, GOLGA8H,
FARP1, GPD1L, GNAS, PITRM1, PXDN, IFRD2, HSPB8, PNMA1, KRT19, ACAA2, CHRDL1, ZC3H13, FAM111A, KDM5D, DPP4, CX3CL1, POR, FLT3, RUVBL2, CAPNS1, HMGN3, HNRNPM, COBL, TCN1, FCER1A,
MYO5C, ZBTB18, IRS2, POLR2I, TOMM70, LIMCH1, GATM, SMARCA2, CXCL12, MTHFD1, KLK6, GPAA1, CDH5, TNFSF13, BICC1, PNN, PCSK5, ECHS1, POLR2E, TYMS, NHERF1, UBE4A, NRCAM, HNRNPA2B1, TPK1,
ADD3, NASP, TCIM, GLDC, SLC7A1, AKR1C3, RNF130, MET, RHOF, LIG1, APLP2, PPL, MCM5, KBTBD11, CD93, TBC1D16, HNRNPA1, ZNF165, KRT8, PLAGL1, SORL1, CEP55, OLFM4, SRSF5, RCAN1,
CASP7, IL33R, SORBS1, CD36, DEPTOR, CXCL1, ACSL1, ENPEP, TIMP4, RASA4, PCDH9, ARCN1, MARCHF8, SLC17A3, ADGRL2, AGT, CRNN, YWHAE, GNG11, ESYT1, SLC35F2, GPM6B, UBE2S, ZDHHC11, ACAD8,
CSGALNACT1, NTRK2, ARPC4, SRRT, AQP1, MAOB, KMT2A, P3H2, TUBB3, PLSCR4, SHMT1, MEOX2, LMCD1, SCGB1D2, JAK1, ZDHHC6, TPBG, DZIP1, TMPRSS11E, HNRNPD, SCRIB, SERPINE2, SLC16A4, WWC1, ALDH1A1,
VASH1, TSPO, KIF13B, CRAT, HMG20B, SC5D, ALDH2, BRD8, ELANE, FEN1, BTF3P11, DTX4, AIFM1, KLK10, HSD11B1, ERG, DDAH1, AHI1, NCAPD3, FOXM1, ITSN1, EFEMP2, RBM25, MCAM, DEFB1

Decreased expression (250):
MMP9 THBS1 SNAI2 AMIGO2 IKBKE NVL ISG15 ACTG2 USP7 CYP1B1 ANO10 CTSH MRPS16 EIF1AX COL4A5 JAG1 FN1 XIC CNN3 PEG10 VEGFA CXCL13 ITGA6 HLA-DQA1 SH3BGRL
GAPDH ENC1 IFI44L IFI6 CXCL10 CTSK PUDP TAGLN COL2A1 DEGS1 MS4A1 ARPP19 CYP1A1 ADORA2B CD9 CDH3 RGS10 BPHL FST CLEC2B MICAL2 SERPINF1 NUPR1 DLK1 ADAMDEC1
TIMM9 IL32 IFITM1 KRT17 KCTD12 LITAF EDEM3 HSD11B2 CNTN1 ARG1 TOX3 SEMA3C NFAT5 DENND1B GBP1 ZBTB38 CHI3L2 LPP CD48 PCP4 TMEM14B COCH ITGB4 LRRC17 LTB
PACSIN3 HTRA1 MMP12 ZNF277 MMP1 ASPN COG7 CLCA1 MARCKS EVI2A PTPN22 MEIS2 CNIH4 LGALS3 NFATC3 HNMT WASL SYNGR3 LEF1 MMP11 CD3D PTK7 ZNF652 VASP KDM6A
PTK2 PEG3 ITGAV CD3G NIBAN1 MDK LYPLA1 FERMT1 GZMK COL4A6 DUSP11 AIM2 CNN1 SAT1 POLG2 GADD45B CYP51A1 LYRM4 CD52 NDUFA6 SGMS1 IFI27 CADM1 CD27 NDUFB5
BEX1 SDHAF3 CD163 ACOT9 UGT2B17 FRZB A2M TP63 TCEAL9 SLC38A1 GNA13 DKK1 S100A2 AMZ2 COL9A2 RGS20 TXNIP TIMP3 SNX11 BEX3 NCF2 CKAP4 KRR1 SAMD4A BCHE
CIAO3 CHP1 PLN NCKAP1 C3AR1 MECOM BASP1 SFRP1 NUAK1 RNF7 RGS13 ROBO1 SIRT3 RSL1D1 FLNC TGFB1I1 ID3 MEIS1 PYCARD GSDME GNG4 DIPK1A EIF2S3 RTN2 ABCG1
C1QA BCL2A1 CDC42EP3 PLAT LY96 CAMK2N1 MAN2A1 SIKE1 TIMM22 GZMA ENTPD1 IPO13 METTL8 PLA2G7 CST7 FGL2 TES ACOT13 PECR ACTL6A TNFSF10 XCL1 RAI14 BTG1 HMGN4
ARHGDIB PHLDA1 KRT81 BPIFA1 IFIT1 TMEM158 JUNB METTL5 PHTF2 GSTO1 GALNT6 IGFBP5 CHRNA9 PFDN4 SYT1 DGKA PAH OAS2 ITGB1 SPTSSA RFTN1 NPIPB3 PALLD CXCL9 CCL5
RAB3GAP2 IL1A EEF1E1 PDGFC FCMR BAG2 CD79A MMP14 MSMB CCR5 LBH KRT5 CD86 GPR65 NUDT4 RBFOX2 TCEAL1 POLR1D CHRNA3 GSAP RBPJ MAGT1 ACAT2 CDK14 RRAS2
